Gene set: oleandomycin-5676
Species: Homo sapiens
Database: Harmonizome dataset CMAP Signatures of Differentially Expressed Genes for Small Molecules
Set type: small molecule perturbation
Association: gene-small molecule associations by differential expression of gene following small molecule perturbation
Measurement: gene expression by microarray

Increased expression (98):
ABCA2, ABCD4, ADRA1A, ALDOB, ALOX5, AMELX, ATP8A2, BCAN, BCL2, BLTP1, CCL22, CCR5, CD36, CDKN2A, CELA2A, CFAP70, CHRNE, CLCN4, COL5A2, CXCR3, DNAAF1, DNASE2B, EFHC2, ELL2, EMC3,
EPB41L3, EPOR, FAM30A, FCMR, FHIT, FUT7, GAD1, GALR3, GPATCH3, GREM2, GYPB, HLA-DRB6, HLA-J, IGLJ3, INE1, INPP4A, KCND3, KCNH2, KHDRBS3, KLK12, KRT83, LAG3, LOC51145, LPAR4, MCAM,
MDM2, MFGE8, MPO, MTCP1, NCF2, NFKBIB, NMT1, NRAP, NRF1, PAX5, PCDHB13, PDE4DIP, PDLIM4, PHACTR1, PITX1, PLD1, PRB3, PTGDS, PTPN11, RAB3A, RAB6B, RAC2, RGS5, RTEL1, S100A8,
SDC2, SDHB, SFRP4, SGCD, SIGLEC6, SIX1, SLC24A1, SLC2A3, SNED1, SPOCK3, SRCAP, SYNGR1, TBC1D1, TBXT, THBS3, TMEM158, TNS1, TRD, TRIM9, UBXN1, VIPR1, XRCC6, XYLB

Decreased expression (97):
ACTR8 ALS2CL ARID3B ASPSCR1 ATP10D B3GNT4 BST2 CAMKMT CAPG CASP3 CASS4 CCDC85C CCNO CDK3 CIC CLGN CLIP4 CPPED1 CTDP1 CYP26A1 DDIT3 DNAJA4 DRD1 DUSP8 EFHD2
FAM186A FGF23 FILIP1L FSTL3 GARRE1 GLS2 GNL1 GUSBP3 H2BC17 HERC6 HOXD11 IFI35 IFNGR2 IFT54 ITGA5 KIF13B LIME1 LINC00115 LONRF3 MICAL1 MMP2 MRNIP MUL1 NDRG1 NOCT
OCA2 OSMR PDE8B PIK3R2 PLCG2 PNPLA6 PODNL1 POLL POR PPP4R3B PRELID3A PRSS16 RALGPS2 RANGRF RBL1 RFTN1 RNPEPL1 RPGR S100A2 S100A9 SCAI SETD1A SLC12A5 SLC44A1 SPAG4
SPTLC3 TCHH TGFBR3 TH THOP1 TMEM53 TNFRSF11A TPST1 TREM1 TRPM4 TUBA3C UBTD1 UGGT2 WDR19 WDR25 WDR33 ZDHHC11 ZFTA ZNF136 ZNF254 ZNF324 ZNF516
